Gene set: Zaire ebolavirus DOID-4325 human GSE31747 sample 497
Species: Homo sapiens
Database: Enrichr library Disease Perturbations from GEO
Study: GSE31747
Set type: genes differentially expressed in disease samples or models against controls
Resource: http://www.ncbi.nlm.nih.gov/geo/

Up-regulated or higher (313):
ACO1, ACSL1, ACTN4, ACTR3, ADA, ADAMDEC1, ADAR, ADCY3, ADM, AKR1B1, AKT1, AMPD2, ANXA1, APLP2, AQP9, ARAF, ARF3, ARHGDIB, ARL2BP, ARPC1B, ATP13A3, ATP1B1, ATP6V0D1, ATP6V1B2, B2M,
BASP1, BCL2A1, BHLHE40, BIRC3, BTG1, BTG2, BTN3A1, CALM3, CAMP, CAPG, CAPZA1, CCL1, CCL15, CCL18, CCL20, CCL22, CCL3, CCL4, CCL5, CCL8, CCND1, CCRL2, CCT8, CD300C, CD40,
CD44, CD48, CD63, CD68, CD83, CDK2AP2, CDKN1A, CDYL, CEBPB, CENPB, CFL1, CHI3L1, CHMP2A, CIRBP, CIRSR, CKB, CLIC4, CNIH1, COPS6, COX6A1P2, COX6C, COX8A, CPNE1, CSF1, CSF2,
CSK, CSNK2B, CXCL1, CXCL2, CXCL3, CXCL5, CXCL8, CYCS, CYP27B1, DBI, DNAJA1, DNAJB6, DOCK4, DPYSL2, DRD2, DUSP1, DUSP2, DUSP5, DYNLT1, EDEM1, EHD1, EIF3B, EIF4H, EIF6, EPB41L3,
ETF1, F3, FABP4, FBP1, FGR, FKBP1A, FLNA, FSCN1, G0S2, GBP1, GCH1, GDI1, GEM, GIPC1, GLRX, GLUL, GNA15, GPAA1, GPI, GRK6, GSTO1, GUSB, H3-3B, H3P6, HBEGF,
HCK, HLA-A, HLA-DPA1, HLA-F, HMOX1, HNRNPC, HSPA1B, HSPA5, HSPA8, HYOU1, ICAM1, IDO1, IER2, IER3, IFI44, IFIT1, IFIT3, IFNGR2, IGSF9B, IL10RA, IL1B, IL1RN, IL6, IL7R, IRF1,
ISG15, IST1, ITGA3, ITGA5, ITGAX, JUNB, KARS1, KLF6, LAMP3, LAMTOR5, LAPTM5, LCP1, LDHB, LEPROT, LGALS1, LGALS9, LILRB3, LITAF, LRP10, LRRFIP1, LSS, LYN, LYPLA2, LYZ, MAFF,
MANF, MAPKAPK2, MARCKS, MCM3AP, MDH1, MICB, MME, MMP1, MMP14, MMP7, MORC3, MSC, MSN, MT1E, MT1F, MT1M, MT3, MTF1, MTHFD2, MX1, MYD88, MYH9, MYL12B, NAMPT, NBN,
NCSTN, NDRG1, NDUFC1, NELFB, NFKB1, NFKBIA, NINJ1, NMI, NPC1, NPM1, NUP188, NXF1, OAS2, OCRL, OGFR, OTUB1, OTUD4, PALLD, PDLIM4, PFN1, PI4KAP2, PIM1, PITPNM1, PLAUR, PLEK,
PLK3, PLSCR1, PLTP, PNRC1, POLD4, POLR2A, PPIA, PPP1R15A, PRDX4, PSMA6, PSMB6, PSMB9, PSMD6, PSME2, PTGS2, PTPN1, PTPRE, PTX3, RALA, RAP1B, RAPGEF2, RBM3, RFTN1, RGS1, RGS16,
RHOC, RNF19B, RPL11, RPL9, RPS6KA1, RSAD2, S100A11, S100A8, SAT1, SCARB1, SDC4, SEPTIN9, SERPINB1, SERPINB2, SLC2A3, SLC31A2, SOD2, SRGN, STAT3, STIP1, STOM, SUSD6, SYN1, TAGLN2, TALDO1,
TAP1, TAPBP, TCIRG1, TGM2, THEMIS2, TICAM1, TIMP1, TMED2, TNF, TNFAIP2, TNFAIP3, TNFAIP6, TNFAIP8, TNFRSF1B, TNFSF9, TNIP1, TRAF1, TUBA1B, TXN, TXNRD1, UBA1, UBB, UBC, UCP2, UPP1,
USP12, USP5, VARS1, VDAC3, VIM, WARS1, WBP2, WNT6, WTAP, XBP1, ZBED1, ZFP36, ZFP36L1

Down-regulated or lower (287):
CTSL, RPS2, CALM2, HPCAL1, AKR1A1, TADA3, POLE3, JTB, IL1R2, NCOA4, LRPAP1, TKT, HLA-DMB, CD81, PCBP1, ASAH1, AHNAK, APOC2, ATP5MC3, EPB41L2, CANX, CAPZB, RPL37A, RPL31, VCL,
MLEC, RPLP2, LAMP1, TMT1A, ELOB, MACROH2A1, DDOST, HSPB1, SLC16A3, RPLP0, GGCT, ARPC3, FPR3, METAP1, NONO, PCNA, RPS4X, KCNAB2, TUBB4B, DAZAP2, HCLS1, RPL18, POP4, SPARC, FKBP2,
RPL6, CSTB, GPNMB, UQCRB, CCL2, RPL36A, RPS9, PRKACB, ATP5PD, PDXK, GNAI2, TAF10, EPS8, INSIG1, RPL36AL, RPL29, NPTN, CD53, ITGB5, HLA-DRB3, PARP1, CLIC1, LASP1, DNASE2, LDHA,
SPP1, LTA4H, CD164, CKS2, TMED3, PLD3, MPP1, CTSK, SNX3, SLC25A6, CYFIP1, SREBF2, DEK, RPS8, ARHGDIA, RPL10, TPM4, CD14, PTMA, ACP5, FN1, YWHAB, SFXN3, PTTG1IP, RAC2,
ENG, GAL, SELENOP, RAB13, LST1, DUT, C1QB, DPYD, MIF, CALU, ERP29, TAX1BP3, TSPAN4, ATP6V1E1, HLA-J, RPS27A, MPV17, RPL28, ELOC, CPM, TGFBI, HLA-DPB1, ATP5PO, EEF1A1, TMBIM6,
RPL4, ALDOA, PLIN2, ACD, SDHD, SELENOW, EVX1, SNORA21, RPL23A, RPL34, DUSP6, SERINC1, RPL13, SDHA, RPS10, NDUFA1, ME1, RPL8, SCAMP3, RPL24, SNX2, AP1G2, HMG20B, CTSC, NEDD8,
RPSA2, CD74, BOLA2, MRC1, RAB31, RNH1, PTCRA, EIF3F, SCARB2, CD99, CD163, ATP1B3, SLC25A46, COX7C, STRAP, GDF15, MATK, EMP3, GPX1, RNF6, RPL22, DUSP10, SH3BGRL, ATP6V1D, CCR1,
RPS20, ATP6V1A, ACTB, ACTR1B, TUBB, GDI2, ATP6V0C, RPL15, H2AZ1, NRDC, EID1, SET, RNASE6, CYBA, GSN, TMSB4X, NME2, EVI2B, RPL27A, BNIP2, GNS, RPL37, FUCA1, RHOA, IGF2R,
CORO1A, HSPD1, APOE, TMSB10, MAF, RTN4, MMD, AP2M1, RPS3, GRN, IFI30, LYSET, RRAGA, GAPDH, APOC1, RPL30, LGMN, CBFB, RPS27, RACK1, COX6B1, TPI1, RPL17, MAZ, CTSH,
CHIT1, RPS7, DENND2B, UQCRQ, FTL, EEF1B2, UQCR11, VAT1, DSTN, CAP1, UQCRFS1, COX4I1, GNB2, STRA13, TXNIP, CD58, ZWINT, RPL38, EMP1, CEBPA, LOC100510519, PTPN22, LOC642817, ATP5F1C, RPS5,
ARHGAP4, PSAP, NUCLEOLIN, COX5B, RPLP1, ID2B, TYROBP, LIPA, ATP5F1A, MMP9, RNASE1, NME1-NME2, RPS19, PLP2, HMGN2, FKBP15, NUCB1, RPS18, PABPC1, ZNF451, U2AF1, BBLN, RPS16, RPL13A, ENO1,
COX7A2, RPL21, ITGAM, SLC25A5, ERH, NCKAP1L, ATP6V0B, ITM2B, FAM89B, NBPF9, PRG2, UQCRC1
